Set: CPC005 A375 6H-nabumetone-10.0
Species: Homo sapiens
Database: Enrichr library LINCS L1000 Chem Pert
Set type: genes differentially expressed after treatment with a drug or compound
Resource: https://clue.io/

Up-regulated or higher (30):
- C2 (complement C2)
- GUCY1B2 (guanylate cyclase 1 soluble subunit beta 2 (pseudogene))
- AQP1 (aquaporin 1 (Colton blood group))
- ITGB5 (integrin subunit beta 5)
- GABRA4 (gamma-aminobutyric acid type A receptor subunit alpha4)
- ATXN7L1 (ataxin 7 like 1)
- ZSCAN12 (zinc finger and SCAN domain containing 12)
- CEACAM1 (CEA cell adhesion molecule 1)
- ASMT (acetylserotonin O-methyltransferase)
- CPS1 (carbamoyl-phosphate synthase 1)
- GRIN1 (glutamate ionotropic receptor NMDA type subunit 1)
- ARHGAP25 (Rho GTPase activating protein 25)
- BMP2K (BMP2 inducible kinase)
- GNAT1 (G protein subunit alpha transducin 1)
- BLOC1S1 (biogenesis of lysosomal organelles complex 1 subunit 1)
- ZNF862 (zinc finger protein 862)
- ERG (ETS transcription factor ERG)
- CTRB2 (chymotrypsinogen B2)
- CEBPE (CCAAT enhancer binding protein epsilon)
- HADHA (hydroxyacyl-CoA dehydrogenase trifunctional multienzyme complex subunit alpha)
- BLNK (B cell linker)
- MBNL1 (muscleblind like splicing regulator 1)
- CYP3A43 (cytochrome P450 family 3 subfamily A member 43)
- NMT1 (N-myristoyltransferase 1)
- GGA2 (golgi associated, gamma adaptin ear containing, ARF binding protein 2)
- DNAAF2 (dynein axonemal assembly factor 2)
- ADGRB1 (adhesion G protein-coupled receptor B1)
- AKR1C1 (aldo-keto reductase family 1 member C1)
- GUCY1B1 (guanylate cyclase 1 soluble subunit beta 1)
- APEH (acylaminoacyl-peptide hydrolase)

Down-regulated or lower (57):
ABR, ADCY9, ALDH3A2, ALPK1, ANK1, ASS1, BCKDHB, BRD3OS, CCL5, CD47, CFAP68, CHAC1, CHL1, CPD, CUL4B, CYLD, DECR2, DGCR6L, EXOSC4, FAM131B, FZD7, GCLC, HFE, HHLA1, HMBS,
HSPG2, HUS1, IDUA, IGHM, ITGB1BP1, KLHL9, LIN7A, MLEC, NR2E3, NSUN6, NUDT2, OGT, PGAM1, PKLR, PLSCR2, PPP1R14B, PPP1R7, PRAF2, PTPRC, PVR, REEP4, RFX1, RPL18, RREB1, SIGLEC8,
SLC29A1, SPICE1, TAPBPL, TBC1D1, TJAP1, TRMT5, WDR83OS
